Gene set: BRD-K17449871
Species: Homo sapiens
Database: Harmonizome dataset LINCS L1000 CMAP Chemical Perturbation Consensus Signatures
Set type: small molecule perturbation
Association: gene-small molecule associations by differential expression of gene following small molecule perturbation
Measurement: gene expression by L1000 assay

Increased expression (3):
- FXYD3 (FXYD domain containing ion transport regulator 3)
- DCUN1D4 (defective in cullin neddylation 1 domain containing 4)
- DNAJA3 (DnaJ heat shock protein family (Hsp40) member A3)

Decreased expression (8):
NUP85 SIRT3 TSPAN4 H3-3B MRPL58 SUMO4 GGA3 KCTD2
